Organism: Homo sapiens
Source: Harmonizome dataset Carcinogenome Chemical Perturbation Carcinogenicity Signatures
Set type: small molecule perturbation
Association: gene-small molecule perturbation associations by differential expression of gene following small molecule perturbation
Measurement: gene expression by L1000 assay

Increased expression (38):
LCN2, UBQLN2, ATP11B, CXCL2, NMU, NOTCH1, CHN1, INPP4B, PRKCQ, SNAP25, PLSCR3, GSTZ1, COQ8A, POLR2K, CCDC59, AMDHD2, CCNF, SNX6, ITGB3BP, NSDHL, HERPUD1, RAB23, MACROH2A2, CYCS, POGLUT2,
LOC112694756, SSR4, NDUFS4, GPX7, CCNE2, MYL11, YIF1A, BIRC2, PYCR1, ALDOC, RPS6KB1, DBF4, IFT20

Decreased expression (129):
IARS2 ST6GALNAC2 PKIG PUF60 ZNF586 LDHD HSD17B11 MAP7 HACD3 FGFR4 CCNB2 PCNA OXA1L GSTA3 NR2F6 DAPP1 DHRS7 HMGCS2 DRC9 PODNL1 CLDN15 DNAI4 MAP4K4 KLHL35 CLXN
PPFIBP2 ADPRH ZNF134 DNAH3 AMHR2 DNAH7 CHST5 BTN1A1 OR2C1 ABCA8 SNX11 CCDC33 SIRT6 ANKRD37 ZMYND10 GNGT2 SCRIB ANXA13 ZDHHC13 ZNF154 DDB1 PRAMEF26 DRC3 SCGB1D2 ALPK1
RSPH14 SLC35F2 IHH DIP2A KIR3DL3 ZBBX SEC14L5 GDF15 VPS35L GFRA3 TRHR CRIPTO3 COQ7 DBF4B ITGB1BP1 GPATCH3 LGALS4 ADCYAP1R1 DNAI1 CFAP74 KRT33B CENPE ZNF34 TEC FIS1
OR7A17 FGD2 MC4R EPB41L5 KLHL18 ALDH2 KLHDC8A HYDIN ECEL1 KIR2DS2 DDHD2 TAOK1 RALGPS2 ACAA1 POM121L2 SPAG4 PIK3C2G KRT38 HGH1 ARHGEF16 TACR3 FOXJ1 HTR1D DOCK2 KCNJ14
IRF2 MBTD1 LRCH1 CYP11A1 ARMH3 DLEC1 GPR75 PGAP4 CFAP45 MUC2 CABP5 NR5A2 EFHD2 GAR1 REEP4 CILP ALDH1A1 OVOL3 TRIM68 ZNF548 NEIL1 CREBL2 CCR8 CLEC1A HAUS2
TRIM6-TRIM34 ADAP2 TNFRSF8 ZNF611

Gene set: CRCGN011_HEPG2_24H:J18
DMSO perturbation at 24 h in HEPG2 (Carcinogenome)
